Organism: Homo sapiens
Source: Harmonizome dataset LINCS L1000 CMAP Signatures of Differentially Expressed Genes for Small Molecules
Set type: small molecule perturbation
Association: gene-small molecule associations by differential expression of gene following small molecule perturbation
Measurement: gene expression by L1000 assay

Increased expression (17):
1060P11.3 ADM BNIP3 BNIP3L CD14 CSF2RB CXCL8 GLRX HBB HILPDA HMOX1 HSPA6 KDM3A ME1 P4HA2 S100A8 TXNRD1

Decreased expression (3):
- FBLN1 (fibulin 1)
- KRT18 (keratin 18)
- MID1 (midline 1)

Gene list: BRD-A24054354_-666_A375_6.0_h_10.0_um
